iodoform
Homo sapiens, Harmonizome dataset LINCS L1000 CMAP Chemical Perturbation Consensus Signatures

Set type: small molecule perturbation
Association: gene-small molecule associations by differential expression of gene following small molecule perturbation
Measurement: gene expression by L1000 assay

Increased expression (1):
CHN1
